Organism: Homo sapiens
Source: Harmonizome dataset CMAP Signatures of Differentially Expressed Genes for Small Molecules
Set type: small molecule perturbation
Association: gene-small molecule associations by differential expression of gene following small molecule perturbation
Measurement: gene expression by microarray

Increased expression (99):
- ACSL5 (acyl-CoA synthetase long chain family member 5)
- ALDOB (aldolase, fructose-bisphosphate B)
- AMACR (alpha-methylacyl-CoA racemase)
- AMOT (angiomotin)
- AMPD1 (adenosine monophosphate deaminase 1)
- APOE (apolipoprotein E)
- ATN1 (atrophin 1)
- ATOSB (atos homolog B)
- ATP10B (ATPase phospholipid transporting 10B (putative))
- ATP2A3 (ATPase sarcoplasmic/endoplasmic reticulum Ca2+ transporting 3)
- BAIAP3 (BAI1 associated protein 3)
- BCAT1 (branched chain amino acid transaminase 1)
- BMP3 (bone morphogenetic protein 3)
- CASP10 (caspase 10)
- CCNP (cyclin P)
- CCRL2 (C-C motif chemokine receptor like 2)
- CD3D (CD3 delta subunit of T-cell receptor complex)
- CD96 (CD96 molecule)
- CFHR4 (complement factor H related 4)
- CLCN4 (Cl-/H+ antiporter 4)
- CLEC4E (C-type lectin domain family 4 member E)
- CRIP1 (cysteine rich protein 1)
- CROCC (ciliary rootlet coiled-coil, rootletin)
- CXCR4 (C-X-C motif chemokine receptor 4)
- CYP1A1 (cytochrome P450 family 1 subfamily A member 1)
- DAAM2 (dishevelled associated activator of morphogenesis 2)
- DHRS7 (dehydrogenase/reductase 7)
- DYSF (dysferlin)
- EDNRA (endothelin receptor type A)
- EGFR (epidermal growth factor receptor)
- ELN (elastin)
- EPS15L1 (epidermal growth factor receptor pathway substrate 15 like 1)
- FCN1 (ficolin 1)
- FLJ11292
- FRMD1 (FERM domain containing 1)
- FXYD5 (FXYD domain containing ion transport regulator 5)
- GHRHR (growth hormone releasing hormone receptor)
- GNA15 (G protein subunit alpha 15)
- GNAO1 (G protein subunit alpha o1)
- GNG3 (G protein subunit gamma 3)
- H4C5 (H4 clustered histone 5)
- H4C6 (H4 clustered histone 6)
- HOXD1 (homeobox D1)
- HPX (hemopexin)
- HSPA12A (heat shock protein family A (Hsp70) member 12A)
- HTN1 (histatin 1)
- ICA1 (islet cell autoantigen 1)
- IGFBP7 (insulin like growth factor binding protein 7)
- IPO9 (importin 9)
- KCNIP1 (potassium voltage-gated channel interacting protein 1)
- KCNJ5 (potassium inwardly rectifying channel subfamily J member 5)
- LGALS8 (galectin 8)
- MINK1 (misshapen like kinase 1)
- MPL (MPL proto-oncogene, thrombopoietin receptor)
- MYBPC3 (myosin binding protein C3)
- NOX5 (NADPH oxidase 5)
- NUDCD3 (NudC domain containing 3)
- PACS1 (phosphofurin acidic cluster sorting protein 1)
- PATZ1 (POZ/BTB and AT hook containing zinc finger 1)
- PBXIP1 (PBX homeobox interacting protein 1)
- PCSK6 (proprotein convertase subtilisin/kexin type 6)
- PDE1C (phosphodiesterase 1C)
- PDE6B (phosphodiesterase 6B)
- PLEKHO2 (pleckstrin homology domain containing O2)
- PLK3 (polo like kinase 3)
- PLPPR2 (phospholipid phosphatase related 2)
- POLM (DNA polymerase mu)
- POM121L2 (POM121 transmembrane nucleoporin like 2)
- PPP1R14D (protein phosphatase 1 regulatory inhibitor subunit 14D)
- PRB4 (proline rich protein BstNI subfamily 4)
- PSCA (prostate stem cell antigen)
- PTPRB (protein tyrosine phosphatase receptor type B)
- RAD52 (RAD52 DNA repair protein)
- RASAL2 (RAS protein activator like 2)
- REM1 (RRAD and GEM like GTPase 1)
- RETN (resistin)
- SAYSD1 (SAYSVFN motif domain containing 1)
- SCUBE3 (signal peptide, CUB domain and EGF like domain containing 3)
- SLC16A5 (solute carrier family 16 member 5)
- SLC22A14 (solute carrier family 22 member 14)
- SLC35E2A (solute carrier family 35 member E2A (pseudogene))
- SLC43A3 (solute carrier family 43 member 3)
- SPARC (secreted protein acidic and cysteine rich)
- ST8SIA3 (ST8 alpha-N-acetyl-neuraminide alpha-2,8-sialyltransferase 3)
- STAB1 (stabilin 1)
- TAP1 (transporter 1, ATP binding cassette subfamily B member)
- TAPBP (TAP binding protein)
- TENT5C (terminal nucleotidyltransferase 5C)
- TMEM47 (transmembrane protein 47)
- TNFAIP2 (TNF alpha induced protein 2)
- TPMT (thiopurine S-methyltransferase)
- TRBC1 (T cell receptor beta constant 1)
- TRD (T cell receptor delta locus)
- TRPM1 (transient receptor potential cation channel subfamily M member 1)
- UBE3A (ubiquitin protein ligase E3A)
- VAC14 (VAC14 component of PIKFYVE complex)
- XRCC4 (X-ray repair cross complementing 4)
- ZFTRAF1 (zinc finger TRAF-type and ring finger containing 1)
- ZNF76 (zinc finger protein 76)

Decreased expression (98):
- A2M (alpha-2-macroglobulin)
- ABI3BP (ABI family member 3 binding protein)
- ACTG2 (actin gamma 2, smooth muscle)
- AKR1B1 (aldo-keto reductase family 1 member B)
- ARHGEF17 (Rho guanine nucleotide exchange factor 17)
- B9D2 (B9 domain containing 2)
- BCAS1 (brain enriched myelin associated protein 1)
- BST2 (bone marrow stromal cell antigen 2)
- CCDC121 (coiled-coil domain containing 121)
- CCDC186 (coiled-coil domain containing 186)
- CCNO (cyclin O)
- CDK3 (cyclin dependent kinase 3)
- CDKN2D (cyclin dependent kinase inhibitor 2D)
- CEMIP (cell migration inducing hyaluronidase 1)
- CHML (CHM like Rab escort protein)
- CLCF1 (cardiotrophin like cytokine factor 1)
- COPZ2 (coat protein complex I subunit zeta 2)
- CORT (cortistatin)
- CRYBB2P1 (crystallin beta B2 pseudogene 1)
- CRYBG3 (crystallin beta-gamma domain containing 3)
- CUZD1 (CUB and zona pellucida like domains 1)
- DGCR11 (DiGeorge syndrome critical region gene 11)
- DGKE (diacylglycerol kinase epsilon)
- DPY19L1P1 (DPY19L1 pseudogene 1)
- EHMT1 (euchromatic histone lysine methyltransferase 1)
- EMID1 (EMI domain containing 1)
- FADS2 (fatty acid desaturase 2)
- FAM184A (family with sequence similarity 184 member A)
- FLCN (folliculin)
- GLB1L (galactosidase beta 1 like)
- GLRA1 (glycine receptor alpha 1)
- GPNMB (glycoprotein nmb)
- GPR27 (G protein-coupled receptor 27)
- GRTP1 (growth hormone regulated TBC protein 1)
- GUSBP3 (GUSB pseudogene 3)
- H2AC18 (H2A clustered histone 18)
- HOXA4 (homeobox A4)
- IKBKE (inhibitor of nuclear factor kappa B kinase subunit epsilon)
- IRF9 (interferon regulatory factor 9)
- ITGA10 (integrin subunit alpha 10)
- ITPKB (inositol-trisphosphate 3-kinase B)
- KIAA0894
- KLF3 (KLF transcription factor 3)
- LOC642236
- LRP2 (LDL receptor related protein 2)
- LRRC37A3 (leucine rich repeat containing 37 member A3)
- MAP3K1 (mitogen-activated protein kinase kinase kinase 1)
- MICOS10P1 (MICOS10 pseudogene 1)
- MUC3A (mucin 3A, cell surface associated)
- MYO1F (myosin IF)
- NAV2 (neuron navigator 2)
- NME5 (NME/NM23 family member 5)
- OR7E156P (olfactory receptor family 7 subfamily E member 156 pseudogene)
- OR7E47P (olfactory receptor family 7 subfamily E member 47 pseudogene)
- PDLIM2 (PDZ and LIM domain 2)
- PHC1 (polyhomeotic homolog 1)
- PIK3R2 (phosphoinositide-3-kinase regulatory subunit 2)
- PLEKHO1 (pleckstrin homology domain containing O1)
- PLXNA3 (plexin A3)
- PMCHL1 (pro-melanin concentrating hormone like 1 (pseudogene))
- PODNL1 (podocan like 1)
- POLL (DNA polymerase lambda)
- PPIP5K1 (diphosphoinositol pentakisphosphate kinase 1)
- PRKCE (protein kinase C epsilon)
- PSG4 (pregnancy specific beta-1-glycoprotein 4)
- RAB30 (RAB30, member RAS oncogene family)
- RALGPS2 (Ral GEF with PH domain and SH3 binding motif 2)
- RFTN1 (raftlin, lipid raft linker 1)
- RNASEL (ribonuclease L)
- RNF122 (ring finger protein 122)
- RNF126P1 (ring finger protein 126 pseudogene 1)
- RPAP1 (RNA polymerase II associated protein 1)
- RPL10L (ribosomal protein L10 like)
- RSPH14 (radial spoke head 14 homolog)
- SDC3 (syndecan 3)
- SOX3 (SRY-box transcription factor 3)
- SPANXC (SPANX family member C)
- STRN (striatin)
- SUZ12P1 (SUZ12 pseudogene 1)
- TGFBI (transforming growth factor beta induced)
- TMEM158 (transmembrane protein 158)
- TMEM254 (transmembrane protein 254)
- TMPRSS3 (transmembrane serine protease 3)
- TNFSF9 (TNF superfamily member 9)
- TNKS2 (tankyrase 2)
- TPST1 (tyrosylprotein sulfotransferase 1)
- TSPYL2 (TSPY like 2)
- UPP1 (uridine phosphorylase 1)
- VGF (VGF nerve growth factor inducible)
- VIM (vimentin)
- ZFTA (zinc finger translocation associated)
- ZNF430 (zinc finger protein 430)
- ZNF442 (zinc finger protein 442)
- ZNF480 (zinc finger protein 480)
- ZNF652 (zinc finger protein 652)
- ZNF747 (zinc finger protein 747)
- ZNF862 (zinc finger protein 862)
- ZSCAN26 (zinc finger and SCAN domain containing 26)

Set: raubasine-5459
